Organism: Homo sapiens
Source: PTMsigDB
Category: sites that change under a drug in P100 assays

Proteins with sites that go up (110):
- AFDN (afadin, adherens junction formation factor): S1107 up
- AKIRIN2 (akirin 2): S21 up
- ANAPC1 (anaphase promoting complex subunit 1): S688 up
- ANKZF1 (ankyrin repeat and zinc finger peptidyl tRNA hydrolase 1): S533 up
- ANP32A (acidic nuclear phosphoprotein 32 family member A): S17 up
- AUTS2 (activator of transcription and developmental regulator AUTS2): S956 up
- BAIAP2L1 (BAR/IMD domain containing adaptor protein 2 like 1): S414 up
- BAZ1B (bromodomain adjacent to zinc finger domain 1B): S361 up
- BBX (BBX high mobility group box domain containing): S243 up
- CAAP1 (caspase activity and apoptosis inhibitor 1): S312 up
- CAP1 (cyclase associated actin cytoskeleton regulatory protein 1): S308 up
- CCNL1 (cyclin L1): S374 up
- CD2AP (CD2 associated protein): S510 up
- CDK12 (cyclin dependent kinase 12): T692 up
- CDK17 (cyclin dependent kinase 17): S165 up; S180 up
- CLIP1 (CAP-Gly domain containing linker protein 1): S204 up
- CNOT12 (CCR4-NOT transcription complex subunit 12): S1545 up
- DMXL2 (Dmx like 2): S1857 up
- DTNA (dystrobrevin alpha): S662 up
- DYNC1LI1 (dynein cytoplasmic 1 light intermediate chain 1): S510 up
- DYNC1LI2 (dynein cytoplasmic 1 light intermediate chain 2): S383 up
- EBAG9 (estrogen receptor binding site associated antigen 9): S36 up
- EDC4 (enhancer of mRNA decapping 4): S844 up
- EHMT2 (euchromatic histone lysine methyltransferase 2): S197 up
- EPB41L2 (erythrocyte membrane protein band 4.1 like 2): S598 up
- FBL (fibrillarin rRNA 2'-O-methyltransferase): S124 up
- FOXN3 (forkhead box N3): S448 up
- FTSJ1 (FtsJ RNA 2'-O-methyltransferase 1): S328 up
- GON4L (gon-4 like): S1255 up
- HMGA1 (high mobility group AT-hook 1): S44 up
- HNRNPU (heterogeneous nuclear ribonucleoprotein U): S4 up
- HP1BP3 (heterochromatin protein 1 binding protein 3): T51 up
- IGF2R (insulin like growth factor 2 receptor): S2409 up
- IQGAP3 (IQ motif containing GTPase activating protein 3): S1424 up
- IRF2BP1 (interferon regulatory factor 2 binding protein 1): S453 up
- ITGB4 (integrin subunit beta 4): S1474 up
- LARP1 (La ribonucleoprotein 1, translational regulator): S521 up
- LDB1 (LIM domain binding 1): S302 up
- LEMD2 (LEM domain nuclear envelope protein 2): S499 up
- LMNB1 (lamin B1): S23 up; S391 up; S393 up
- LUC7L2 (LUC7 like 2, pre-mRNA splicing factor): S347 up
- MAP1A (microtubule associated protein 1A): S1172 up
- MAP4 (microtubule associated protein 4): S825 up
- MAP7D1 (MAP7 domain containing 1): S446 up; S399 up
- MARCKSL1 (MARCKS like 1): S36 up
- MBOAT2 (membrane bound glycerophospholipid O-acyltransferase 2): T474 up
- MICAL3 (microtubule associated monooxygenase, calponin and LIM domain containing 3): S1310 up
- MYL6 (myosin light chain 6): S57 up
- MYO18B (myosin XVIIIB): S2495 up
- NAP1L1 (nucleosome assembly protein 1 like 1): S69 up
- NCAPH (non-SMC condensin I complex subunit H): S81 up
- NCOR1 (nuclear receptor corepressor 1): S1322 up; S2184 up
- NELFE (negative elongation factor complex member E): S181 up
- NFATC2 (nuclear factor of activated T cells 2): S110 up
- NFRKB (nuclear factor related to kappaB binding protein): S298 up
- NOC2L (NOC2 like nucleolar associated transcriptional repressor): S56 up
- NOLC1 (nucleolar and coiled-body phosphoprotein 1): S538 up
- NOP2 (NOP2 nucleolar protein): S732 up
- NPM1 (nucleophosmin 1): S4 up
- PATJ (PATJ crumbs cell polarity complex component): T335 up
- PDS5B (PDS5 cohesin associated factor B): S1383 up
- PGM2 (phosphoglucomutase 2): S165 up
- PHLDB1 (pleckstrin homology like domain family B member 1): S461 up
- PLEKHO2 (pleckstrin homology domain containing O2): S390 up
- PPFIBP1 (PPFIB scaffold protein 1): S37 up
- PPHLN1 (periphilin 1): S92 up
- PPIG (peptidylprolyl isomerase G): S687 up
- PPP1R12A (protein phosphatase 1 regulatory subunit 12A): S507 up
- PPP1R35 (protein phosphatase 1 regulatory subunit 35): S52 up
- PRKACA (protein kinase cAMP-activated catalytic subunit alpha): S339 up
- PRP4K (pre-mRNA processing factor kinase PRP4K): S354 up
- PWP1 (PWP1 homolog, endonuclein): S50 up
- RALBP1 (ralA binding protein 1): S29 up; S645 up
- RBM15 (RNA binding motif protein 15): S765 up
- RBM26 (RNA binding motif protein 26): S127 up
- REPS1 (RALBP1 associated Eps domain containing 1): S537 up
- RPS29 (ribosomal protein S29): S9 up
- RPS6KA4 (ribosomal protein S6 kinase A4): S745 up
- RPS8 (ribosomal protein S8): T130 up
- SAFB2 (scaffold attachment factor B2): S444 up
- SELENON (selenoprotein N): S13 up
- SEPTIN9 (septin 9): S85 up
- SF3B2 (splicing factor 3b subunit 2): S309 up
- SH3BP5L (SH3 binding domain protein 5 like): S362 up
- SIK2 (salt inducible kinase 2): S587 up
- SMARCA4 (SWI/SNF related BAF chromatin remodeling complex subunit ATPase 4): S1417 up
- SMARCA5 (SNF2 related chromatin remodeling ATPase 5): S116 up
- SRCAP (Snf2 related CREBBP activator protein): S2430 up
- SREK1 (splicing regulatory glutamic acid and lysine rich protein 1): T363 up
- SRSF10 (serine and arginine rich splicing factor 10): S158 up
- SRSF11 (serine and arginine rich splicing factor 11): S456 up
- TAB2 (TGF-beta activated kinase 1 (MAP3K7) binding protein 2): S524 up
- TCF20 (transcription factor 20): S1005 up
- TNIP1 (TNFAIP3 interacting protein 1): S403 up
- TNS1 (tensin 1): T775 up
- TP53BP1 (tumor protein p53 binding protein 1): S1094 up
- TRAF1 (TNF receptor associated factor 1): S66 up
- TRAFD1 (TRAF-type zinc finger domain containing 1): S327 up
- TRIM24 (tripartite motif containing 24): S811 up
- TRIM33 (tripartite motif containing 33): S862 up
- TSC2 (TSC complex subunit 2): T1393 up
- TSC22D4 (TSC22 domain family member 4): S165 up
- UBAP2 (ubiquitin associated protein 2): S473 up
- USP24 (ubiquitin specific peptidase 24): S1299 up
- UTP3 (UTP3 small subunit processome component): S365 up; T362 up
- VASP (vasodilator stimulated phosphoprotein): S239 up
- VEPH1 (ventricular zone expressed PH domain containing 1): S430 up
- WAC (WW domain containing adaptor with coiled-coil): S511 up
- WRNIP1 (WRN helicase interacting protein 1): S65 up
- ZNF592 (zinc finger protein 592): S1089 up; S322 up

Proteins with sites that go down (67):
- A9Z1X7: S547 down
- AAGAB (alpha and gamma adaptin binding protein): S310 down; S311 down
- ABI1 (abl interactor 1): S225 down
- ACSS2 (acyl-CoA synthetase short chain family member 2): S30 down
- ADD3 (adducin 3): S461 down
- AFF1 (ALF transcription elongation factor 1): S588 down
- ATAD2 (ATPase family AAA domain containing 2): S41 down
- ATRX (ATRX chromatin remodeler): S677 down
- ATXN1L (ataxin 1 like): S615 down
- CDC42EP4 (CDC42 effector protein 4): S292 down
- CDK1 (cyclin dependent kinase 1): T161 down
- CDYL (chromodomain Y like): S88 down
- CHD4 (chromodomain helicase DNA binding protein 4): S1535 down
- CLASP2 (cytoplasmic linker associated protein 2): S596 down
- DIDO1 (death inducer-obliterator 1): S1312 down
- DNMT1 (DNA methyltransferase 1): S1105 down
- DTL (denticleless E3 ubiquitin protein ligase adapter): T429 down
- EEF2 (eukaryotic translation elongation factor 2): S279 down
- HNRNPM (heterogeneous nuclear ribonucleoprotein M): S575 down
- HSPB1 (heat shock protein family B (small) member 1): S78 down
- ILKAP (ILK associated serine/threonine phosphatase): S13 down
- INCENP (inner centromere protein): S330 down
- LMNA (lamin A/C): S282 down
- MACF1 (microtubule actin crosslinking factor 1): S1367 down
- MATR3 (matrin 3): S188 down
- MICALL1 (MICAL like 1): S471 down
- NCAPH2 (non-SMC condensin II complex subunit H2): S284 down
- NPHP4 (nephrocystin 4): S142 down
- NUMBL (NUMB like endocytic adaptor protein): S224 down
- OSBPL11 (oxysterol binding protein like 11): S181 down
- PACS2 (phosphofurin acidic cluster sorting protein 2): S453 down
- PAPOLG (poly(A) polymerase gamma): S648 down
- PARN (poly(A)-specific ribonuclease): S163 down
- PCF11 (PCF11 cleavage and polyadenylation factor subunit): S777 down
- PGM1 (phosphoglucomutase 1): S117 down
- PGRMC1 (progesterone receptor membrane component 1): S181 down
- PHF8 (PHD finger protein 8): S1021 down
- PHRF1 (PHD and ring finger domains 1): S973 down
- PLIN3 (perilipin 3): S241 down
- PPP2R5D (protein phosphatase 2 regulatory subunit B'delta): S89 down
- PRKAA1 (protein kinase AMP-activated catalytic subunit alpha 1): S486 down
- RAF1 (Raf-1 proto-oncogene, serine/threonine kinase): S43 down
- RAPH1 (Ras association (RalGDS/AF-6) and pleckstrin homology domains 1): S845 down
- RGS3 (regulator of G protein signaling 3): S943 down
- RIF1 (replication timing regulatory factor 1): S2243 down
- RPL29 (ribosomal protein L29): S158 down
- RRP15 (ribosomal RNA processing 15 homolog): T104 down
- SERBP1 (SERPINE1 mRNA binding protein 1): S234 down
- SETD2 (SET domain containing 2, histone lysine methyltransferase): S532 down
- SF3B1 (splicing factor 3b subunit 1): T211 down
- SPTAN1 (spectrin alpha, non-erythrocytic 1): S1323 down
- SREK1IP1 (SREK1 interacting protein 1): T146 down
- SRRM1 (serine and arginine repetitive matrix 1): S874 down; S638 down
- SRRM2 (serine/arginine repetitive matrix 2): S295 down; T2289 down; S1987 down; S876 down
- SSR1 (signal sequence receptor subunit 1): S268 down
- STUB1 (STIP1 homology and U-box containing protein 1): S23 down
- TACC3 (transforming acidic coiled-coil containing protein 3): S434 down
- TASOR (transcription activation suppressor): S927 down
- TFAP4 (transcription factor AP-4): S124 down
- TK1 (thymidine kinase 1): S13 down
- TRA2B (transformer 2 beta homolog): T201 down
- TUBA1B (tubulin alpha 1b): S340 down
- TUBA4A (tubulin alpha 4a): S340 down
- U2SURP (U2 snRNP associated SURP domain containing): S37 down
- WDR70 (WD repeat domain 70): S638 down
- ZC3H13 (zinc finger CCCH-type containing 13): S1208 down
- ZC3HC1 (zinc finger C3HC-type containing 1): S407 down

Proteins with sites that go both ways (9):
- BCLAF1 (BCL2 associated transcription factor 1): S268 up; S648 down
- ZC3H18 (zinc finger CCCH-type containing 18): S534 down; S487 up
- AHNAK (AHNAK nucleoprotein): T4766 down; S93 down; S115 up
- GIGYF2 (GRB10 interacting GYF protein 2): S236 down; S30 up
- LMO7 (LIM domain 7): S1026 up; S300 down
- PLEC (plectin): S21 up; S4382 down
- CEP170 (centrosomal protein 170): S1165 down; S971 up; S359 down; S838 down
- DPYSL2 (dihydropyrimidinase like 2): S522 up; T509 down
- NUMA1 (nuclear mitotic apparatus protein 1): S1225 up; S1969 down

Signature: MILRINONE
